CPC013 VCAP 6H-BRD-K61217870-10.0
Homo sapiens, Enrichr library LINCS L1000 Chem Pert

Set type: genes differentially expressed after treatment with a drug or compound
Resource: https://clue.io/

Up-regulated or higher (29):
ABHD2, ADCY2, ARID4A, ARTN, BABAM2, BBX, BLK, BNC2, C2orf68, CA9, CACTIN, CALM1, CAPRIN2, CCHCR1, CDC14B, CLXN, DERA, DSP, ELK4, ENPP1, FAM184A, FN1, GOLPH3L, H4C4, HADHB,
HLA-DRA, HNRNPL, LINC00588, RSU1

Down-regulated or lower (54):
ARL2BP, ATF1, BIRC3, BNIP3, CIZ1, CLTA, COCH, COL4A3, CRTAP, CTSZ, DLEC1, DNASE2, DPF2, DTX2, EPS15, FASTKD5, HNRNPH3, HOMER2, HSPG2, HTR5A, IER3IP1, IFNA14, IFNW1, IL22RA1, INHBE,
ITGB5, ITPR1, KCNA6, KCNJ12, KIAA0509, KIF15, KIF5B, LAMP2, MOG, MVB12B, NFKBIB, NR3C1, NRXN2, NTRK2, OR10J1, P2RY13, PHC1, PID1, PPFIBP2, PPIA, PPP1CA, PRAMEF11, PRKCI, PRR16, PTPN21,
RADX, RENBP, RRN3, TCF21
